# LJP005 PC3 24H-TGX-221-1.11

Organism: Homo sapiens
Source: Enrichr library LINCS L1000 Chem Pert
Set type: genes differentially expressed after treatment with a drug or compound
Resource: https://clue.io/

Up-regulated or higher (27):
- KLK6 (kallikrein related peptidase 6)
- KRT8 (keratin 8)
- F13A1 (coagulation factor XIII A chain)
- GREB1 (growth regulating estrogen receptor binding 1)
- PAN2 (poly(A) specific ribonuclease subunit PAN2)
- RAB31 (RAB31, member RAS oncogene family)
- SLC1A1 (solute carrier family 1 member 1)
- ST6GALNAC5 (ST6 N-acetylgalactosaminide alpha-2,6-sialyltransferase 5)
- HLA-DQA1 (major histocompatibility complex, class II, DQ alpha 1)
- RESF1 (retroelement silencing factor 1)
- HOXC6 (homeobox C6)
- H4C3 (H4 clustered histone 3)
- TMSB15A (thymosin beta 15A)
- H2BC5 (H2B clustered histone 5)
- CSTA (cystatin A)
- AKAP12 (A-kinase anchoring protein 12)
- CCNB2 (cyclin B2)
- TST (thiosulfate sulfurtransferase)
- HERC6 (HECT and RLD domain containing E3 ubiquitin protein ligase family member 6)
- KRT23 (keratin 23)
- SCGB2A2 (secretoglobin family 2A member 2)
- SLC38A2 (solute carrier family 38 member 2)
- KLK10 (kallikrein related peptidase 10)
- SCGB1D2 (secretoglobin family 1D member 2)
- FSD1 (fibronectin type III and SPRY domain containing 1)
- TFAP2C (transcription factor AP-2 gamma)
- PYCARD (PYD and CARD domain containing)

Down-regulated or lower (37):
HOPX, PTN, NFATC3, DLC1, PSPH, GPM6B, PHLDA1, ANP32E, TSPAN8, KCNJ16, GPX3, CPE, CRELD2, PLS3, BMP2, FGFR3, AUTS2, CXCL1, BGN, MECOM, IGHD, LRRC17, LHFPL6, SFN, EPB41L3,
CHD7, THBS4, CCND2, ABCC5, SPRY2, SPINK1, CYP1B1, POSTN, KLF9, DPT, WIF1, F3
